LJP006 HME1 3H-NVP-TAE684-10
Homo sapiens, Enrichr library LINCS L1000 Chem Pert

Set type: genes differentially expressed after treatment with a drug or compound
Resource: https://clue.io/

Up-regulated or higher (53):
AEBP1, ALDH8A1, AQP3, ARG2, ATF3, BEX3, C1R, CD38, CXCL2, CXCL5, CYP1B1, DCLK1, DUSP1, H2AZ2, HBB, HEBP2, HES1, HOXA5, ISYNA1, JUND, KLF2, KLK6, LAGE3, MARCO, MOXD1,
MYLK, MYOF, NFIL3, NFKBIA, NPTX2, NR4A2, OSR2, PECAM1, PER1, PNKP, RGCC, RGS1, RGS2, S100A8, SCD, SIK1, SKAP2, SLC25A14, SOX4, TBL1X, TFPI2, TSC22D1, TSC22D3, VCAN, WARS1,
WIPI1, ZNF331, ZSCAN18

Down-regulated or lower (74):
ADAM19 ADRB2 APMAP ASPH ATP1B1 AZU1 BIRC2 BIRC3 CCL20 CCL4 CCN1 CCNE2 CCNF CD24 CD83 CDC25A CDCA4 CEMIP2 CST3 CX3CR1 CYP27B1 DHRS2 DICER1 DKK1 DUSP6
EGR3 EHD1 EIF5 F3 FCGBP FOSL1 FSTL1 FUT4 GADD45B GATM GBP1 HBEGF HHEX HIC2 HMGA2 ICAM1 IFNGR1 IFNGR2 IL1B IL1RAP LTF MAP2K3 MAPT MARCKS MAT2A
MMP9 MT1F NEFM NGRN NRIP1 PIM1 PLEKHF2 PLOD2 PNMA1 PPIF RELB RIN2 RNASE2 RNF19B RRAS2 SDC4 SELENOP SERPINB2 SINHCAF SLC20A1 SPRED2 THBD TIGAR TNPO1
